Gene list: KU-C104236N
Species: Homo sapiens
Database: Enrichr library LINCS L1000 Chem Pert Consensus Sigs
Set type: genes differentially expressed after treatment with a drug or compound
Resource: https://maayanlab.cloud/sigcom-lincs/#/Download

Up-regulated or higher (246):
ABCA8 ABLIM1 ACTA2 ACTG2 ADGRF5 ADGRL4 ADIRF AGPAT5 AGR2 AGT AHNAK2 AKR7A2 ANXA2 AOC3 APOLD1 ARHGAP29 ARHGDIB ARL6IP5 ASPN ASRGL1 AURKB AZGP1 BID BPHL BTG2
CACNA2D2 CALCA CANT1 CARD10 CASP2 CASP3 CAV1 CAV2 CAVIN3 CBX1 CCDC86 CCN1 CCND2 CCNE2 CD93 CDH5 CDKN1B CEACAM5 CENPU CES1 CETN3 CHP1 CILP CISH CLU
CNN1 CNN3 COG2 COL14A1 COL3A1 COL5A1 COL5A2 CPE CRIP1 CRK CSRP2 CTBP2 CX3CR1 CYC1 CYP1A1 DCAF16 DDHD2 DES DMD DNMT3B DPYSL3 DTL EDF1 EDNRB EIF5A
ELK3 ELOB EMCN EPHB2 ERG ERLIN2 ESR1 ETS1 EXOSC2 F2R F2RL1 FABP1 FABP4 FABP5 FCGBP GALNT6 GATA6 GOLM1 GPM6B GPRC5A GSTA4 GTSE1 GYG1 HELLS HERC5
HIP1 HNRNPA2B1 HNRNPH2 HSD11B2 HSD17B6 HSDL2 IFI44L IFIT1 IFITM3 IGF1 ISG15 ITSN1 JADE3 KCTD12 KDR KIF14 KLHL23 KLK10 KLK6 L1TD1 LAS1L LCN2 LGALS1 LMNB1 LPAR6
LPL LRRC17 LSM12 LSM5 LUM MAB21L2 MAGED2 MAGT1 MCAM MDFIC MGP MID1 MKI67 MRPS2 MSMB MSN MTUS1 MYH11 MYO5C NAA15 NAT1 NBL1 NDNF NELFB NFIB
NID1 NINJ2 NOTCH2 NQO2 NR2F1 NSDHL NUAK1 NUDT4 OASL OLFM1 OLFM4 OLFML2A PAEP PALMD PBX3 PDK4 PDLIM3 PEBP1 PEG10 PIEZO2 PLA2G2A PLAAT3 PLAC8 PLK1 PLN
PLS1 PODXL POLG2 POLR2I POLR2J PPM1D PPT1 PRPF4 PRTN3 PSMD10 PTBP3 PTGIS PTPRB PTPRD QKI RAB11FIP1 RARRES2 RBPMS RCBTB2 REG1B RGCC RGS5 RHOB RUNX1T1 SCNN1A
SCRIB SELE SEPHS1 SERPINB6 SHCBP1 SLC12A2 SLC27A2 SMC1A SORBS1 SORD SPAG5 SPARC SPARCL1 SPINK1 SPINK4 SRSF1 STON1 SVIL TCIM TEAD1 TFF1 TFF3 TGFBR2 TIE1 TIPIN
TM4SF1 TMSB15A TOP2A TOX3 TRRAP TSPAN12 TSPAN8 TTC39A TUBB TUBB4B TYROBP VASH1 VPS28 VWF WFDC1 WWTR1 ZC3H4 ZKSCAN1 ZNF573 ZNF586 ZNF91

Down-regulated or lower (245):
ACVR2A, ADCY1, ADM, ADRB2, AHSP, ALAS2, ALCAM, AMDHD2, AMIGO2, APOD, APOL1, ASPH, BAALC, BCL2L2, BEX1, BLVRB, BNIP3, CA2, CAMK2N1, CCL13, CCL8, CCNB1IP1, CD44, CD79A, CEBPB,
CEMIP, CFB, CHAC1, CHI3L1, CHI3L2, CLCA2, CLINT1, CNIH1, COL4A5, COL4A6, COL7A1, CRISP3, CSRP1, CSTA, CTNNA2, CTSB, CXCL10, CXCL11, CXCL12, CYP26A1, DDIT3, DDIT4, DIAPH1, DKK1, DKK4,
DLK1, DNAJA3, DNAJB9, DNAJC12, DNAJC6, DSE, DSP, DUSP2, EDN3, EFHC2, EFNA5, EIF2S2, EIF4A2, ENTPD4, EPS8L2, ETV5, EXT1, F13A1, F5, FCER1A, FKBP11, FOXD1, FOXG1, FTH1, GABBR1,
GABRP, GADD45A, GBP1, GCC2, GCH1, GLRX, GNA15, GNAS, GOLGA8A, GPNMB, GRB7, GRIA2, GRN, GYPC, HAS2, HBD, HERPUD1, HLA-DQA1, HMGA1, HMOX1, HNMT, HOXB2, HOXB6, HOXB7, HOXD11,
HSD17B2, HSPA6, HSPA8, HSPH1, ID1, IDO1, IGSF3, IKBKE, IL15, JCHAIN, JMJD6, KIAA0513, KLHL21, KMO, KRT14, KRT17, KRT5, KRT6A, KRT6B, KRT7, KRT81, LAPTM4B, LARP6, LCP1, LDOC1,
LMNA, LRP1, LTBP1, LTF, LY6E, LYPD3, MAGEA3, MAGEA6, MBOAT7, MCOLN1, MEIS1, MME, MOXD1, MPP1, MS4A1, MT1F, MT1G, MT1H, MT1HL1, MT1X, MT2A, NDUFB5, NFASC, NKX2-2, NRGN,
NRN1, NSA2, OPTN, OXTR, PAK3, PAN2, PDE4DIP, PFDN5, PFKM, PFKP, PGGHG, PIEZO1, PITX1, PKP1, PLCB1, PLEKHB1, POU2AF1, PPBP, PPP1R3C, PRAME, PRKCSH, PSG5, PSMD2, PTPN13, RAB22A,
RELB, RIPK4, RPS4Y1, RRBP1, S100A7, S100A8, S100A9, SCFD1, SCG5, SCN3A, SCPEP1, SDC1, SDC3, SEMA3C, SERPINB2, SERPINB5, SIK1, SIPA1L1, SIRPA, SLC16A1, SLC1A1, SLC25A14, SLC2A1, SLC38A2, SLC6A8,
SLC7A5, SMARCA2, SMOX, SPRED2, SPRY4, SRC, SSX2IP, STARD3, STC2, STK26, SV2A, TBC1D17, TFAP2C, TFRC, TIMM9, TLE4, TM4SF4, TMED3, TMEM45A, TMEM59, TNC, TNFAIP8, TNFRSF17, TNFRSF25, TP63,
TPBG, TPD52L1, TRAF3IP2, TRIB3, TSC22D1, TSPAN13, TSPYL2, TSPYL5, UAP1, USP15, VEGFA, VEGFC, VLDLR, VTCN1, WNT5A, XYLT1, YPEL5, ZC3H12A, ZNF266, ZNF365
